Allantoin_COLO 205
Homo sapiens, Harmonizome dataset Tahoe Therapeutics Tahoe 100M Perturbation Atlas

Allantoin perturbation in COLO 205 cell line (Tahoe Therapeutics)

Set type: drug perturbation
Association: gene-drug perturbation associations by differential expression of gene following drug perturbation
Measurement: gene expression by RNA-seq

Increased expression (100):
LCN2, LRCH1, ZMYND8, STS, FTH1, PTBP3, C6orf132, PKM, EPSTI1, FNDC3B, B4GALT5, IFNGR1, MT2A, ERBIN, B2M, AREG, ABCA1, NFAT5, RAD51B, CTNND1, BICRAL, LIMA1, STK24, SYNE2, MAP7,
BCL2L1, SSH2, PTPN12, VMP1, ELF3, MYO10, AKAP13, EPB41L1, TRIO, MAP3K5, ARHGAP26, SIPA1L2, RNF43, GPCPD1, YAP1, DIAPH1, TRERF1, TMC5, ARGLU1, SLC12A2, FAT1, N4BP2L2, DNM2, PRKCA, NCOR2,
EGLN3, ADAM10, YWHAZ, SPINT1, ASPH, SPRED1, PGK1, CTNNB1, NCKAP5, SORBS1, MLPH, VCL, SMURF1, EIF2AK2, ITGA2, SHB, FTL, IMMP2L, IGF2BP2, ATP10B, DNAJC15, CMIP, TBL1XR1, IGFBP3, NRIP1,
SEPTIN9, PHLDA1, FMN1, SH3PXD2A, MACF1, IL20RA, TXNIP, LGALS3BP, KMT2E, SAMD12, GSK3B, PAN3, SNTB1, PCED1B, PTK2, ZFP36L1, MYH9, HNRNPU, GPRC5A, TCF7L2, TNFRSF21, CTNNA1, SMAD3, OARD1, LPP

Decreased expression (100):
HSP90B1 HSPA5 TPT1 MBNL2 LMO7 SQSTM1 EZR IRF1 CANX SCD FOS MORF4L2 P4HB CALR RRBP1 UGDH HDLBP SEC31A GFPT1 AGR2 ARL6IP1 COPB2 ATP1B1 GOLGB1 RIGI
AHI1 RAB1A TNFRSF10B PDIA3 INTS6 RNF213 KDM3A TOP2A EIF1 ITPKC GOLPH3L ARF1 TMEM263 SEC24D GCLC LMAN1 DIAPH3 SPTBN1 CALU PARP14 GOLGA4 ANXA1 MKI67 SPDYA ERN1
TMED2 COPB1 ABLIM1 EIF2AK3 ADIPOR2 SEC24A PHACTR4 SAMD4A BLZF1 MUC20 CENPF PPARGC1A PCK1 HLA-E GAPDH NUCKS1 ATF6 GOLGA2 HERPUD1 OAS1 DNAJC3 UBC APOL6 FOSB RSAD2
VDAC1 HBP1 PDIA4 HMGCS1 ZKSCAN1 ARFGAP3 AP3B1 RAB7A FUS NCOA7 SUCO FDPS SEC61A1 GULP1 SEC22A SLC33A1 SLC9D1 BRCA2 MGAT5 CD164 GTF2B JUN SMC4 NAMPT LCORL
